Set: Acetyltransferase Site P300 Cbp GSE124643 3
Species: Homo sapiens
Database: Enrichr library RNAseq Automatic GEO Signatures Human
Study: GSE124643
Set type: genes differentially expressed between conditions of a GEO RNA-seq study

Up-regulated or higher (250):
AASS, ABCA7, ABCC8, ABHD15, ABTB1, AC243587.1, ACOX2, ACSF2, ADAM22, ADAMTS13, AKR1C3, AMIGO3, ANKRD20A17P, ANP32E, APBA1, APOBR, ARHGAP31, B3GALNT2, B3GALT4, BAZ2B, BCORL1, BDH2, BICDL1, BORCS7-ASMT, C1R,
C4orf33, CAPSL, CBLN2, CCDC171, CCDC24, CCDC82, CD82, CDH12P2, CDK11A, CDKN2B, CDRT15P14, CEP112, CHST2, CLIP2, CLSTN3, CNPY4, CNTRL, COL1A1, COL27A1, COL8A2, COX6A1P2, CREBRF, CRISPLD1, CTAGE8, CTD-2410N18.5,
CYP2C9, DNAAF19, DNAI7, DNAJB4, DNAJC6, DPF3, DPY19L1, DPYSL2, DYNC2LI1, DZIP3, EEIG2, EFHC1, EFR3B, EME2, ENO2, ENPP4, ENTPD8, ERICH5, ETNK2, EXOC6, F2R, FAABTP, FANK1, FBXL2, FBXO2,
FCGR1A, FCGR1BP, FER, FMNL2, FMO4, FNBP1, FRG1CP, FSD1, FSTL3, GABBR1, GOLGA8B, GOLGA8N, GRAMD1C, GRK5, GRN, GSDME, GSN, GTF2IP4, H2AC18, H2BC21, H3C6, H3P6, HCFC2, HELZ2, HEXIM1,
HHAT, HLA-DPA1, HMGN2P5, HMGN3, HTRA1, IDS, IFI27L2, IFI6, IGF2, IQCN, IQUB, IRF9, KAT2B, KBTBD3, KCNN3, KIAA0513, KIDINS220, KIF3A, KSR1, LEPR, LEPROT, LGALS8, LHPP, LPIN3, LTBP1,
LTBP2, LTC4S, MAGED1, MAGED4B, MAN2B2, MAP1A, MAP2K6, MAP3K12, MAP6, MAPKBP1, MAPRE2, MATCAP2, MED12L, MFGE8, MGAT4A, MORN3, MST1, MST1P2, MT3, MVP, NAP1L3, NEIL1, NEU4, NLRP1, NXN,
ODAD3, OGDHL, OPRL1, OPTN, OTUD7A, PBXIP1, PCDHGA3, PCDHGA7, PCMTD1, PER3, PGAP1, PHYH, PIGZ, PILRB, PJA2, PLA2G4B, PLPP7, PLXNA3, PMP22, PNMA2, PNPLA8, PPARA, PRAF2, PROS1, PRPH,
PRR29, RASSF4, RCAN2, RCBTB2, RGPD2, RIMS3, RNASEL, RNF103-CHMP3, ROPN1L, RP1-130H16.18, RP11-106M3.2, RP11-1264N5.1, RP11-974F13.5, RP11-98J23.2, RP5-1021I20.4, RP5-1187M17.10, RTL5, RTL8C, RTN1, SAMD12, SAMD15, SCNN1D, SECISBP2L, SELL, SGCB,
SH2B1, SHC2, SLC12A4, SLC22A17, SLC25A24, SLC41A2, SMARCD3, SNCB, SNX21, SORT1, SPACA6, SPEF1, SPOCD1, SSPOP, SUSD2, SYNGR3, SYP, TCEAL3, TDRD7, TENT5A, TEP1, TGFBR2, TMEM191B, TMEM191C, TMEM59L,
TMOD2, TOPORS, TRPC1, TSNAXIP1, TTLL3, TUBA1A, TWSG1, UMAD1, VAMP1, VPS41, VPS8, VWA5A, ZDHHC13, ZDHHC17, ZFHX2, ZFYVE1, ZMAT1, ZNF117, ZNF160, ZNF204P, ZNF540, ZNF654, ZNF658B, ZSCAN30, ZSWIM6

Down-regulated or lower (250):
AADAT ABCC4 ACP3 ADAMTS1 ADM2 ADRA2A ADRB2 AEN AIDA ALDH3B2 AMD1 APLN APOBEC3B ARFGEF3 ARG2 ARHGAP6 ARHGEF2 ARHGEF26 ARSG ASNS BAMBI BARD1 BCL11B BMX BZW2
C19orf48P C1orf116 C6orf132 C9orf152 CAB39L CABLES1 CAMK2N1 CAPN5 CD274 CDC25A CDC45 CDC6 CDCA5 CDT1 CEBPB CENPM CENPN CH507-42P11.8 CHAC1 CHRNA2 CLEC7A CNGB3 COLEC12 CREB3L4 DDC
DDIT3 DEFB132 DEGS1 DGKH DHRS3 DNAJB9 DTL DUSP4 E2F2 ECE2 EDA EIF4EBP1 ENC1 ENDOD1 EPN3 ERN1 ERRFI1 EXO1 EXOSC5 EZH2 FEN1 FGF21 FOXN4 FYRD1 GADD45G
GAL GALNT7 GARS1 GDF15 GGCT GINS2 GLUD1 GLYATL1 GPR158 GPT2 GREB1 GTPBP2 HERPUD1 HES1 HES6 HGD HMGCS2 HMGN2P46 HMOX1 HOMER2 HOXB9 HS3ST1 HSD11B2 IARS1 IL6R
INPP4B JAG1 JDP2 KCNMA1 KCNN2 KLF4 KLHDC7B KLHL1 KLK2 KLK3 KLK4 LAD1 LAMA3 LCP1 LPAR3 LRRC26 LTF MAOA MAPK6 MCCC2 MCM10 MCM2 MCM3 MCM4 MCM5
MCM7 MLPH MME MNX1 MOCOS MOV10L1 MTARC1 MTHFD1L MTHFD2 MYC NBPF1 NEDD4L NETO1 NIBAN1 NKX3-1 NME1 NOB1 NOLC1 NRARP NRP1 NUDT8 OASL OR51E1 ORC1 P2RY11
PASK PCK2 PDIA5 PEG3 PKMYT1 PLA2G2A PLA2G4F PLA2G5 PLEKHH1 PLK2 PLPP5 PMEPA1 PPP1R14B PPP1R14C PRKCD PRR15L PRUNE2 PSAT1 PYCR1 RAD51 RAD54L RAMP1 RASSF3 RBM24 RCC2
RCN1 RELN REPS2 RFC3 RIPOR2 RLN1 RP11-61N20.3 RRM2 S100P SERPINA3 SH2D4A SLC16A1 SLC19A2 SLC1A4 SLC1A5 SLC22A3 SLC30A4 SLC38A1 SLC3A2 SLC43A1 SLC45A3 SLC4A4 SLC6A9 SLC7A1 SLC7A11
SLC7A5 SMAGP SMCO4 SORD SORD2P SPC24 SPDEF SPON2 SSTR5 ST3GAL1 ST6GALNAC1 STC2 STEAP1 STK39 STYXL2 SYT4 TAP2 TBC1D30 TBC1D4 TFAP4 TGM1 TGM3 TK1 TM4SF1 TMEFF2
TMEM265 TMPRSS2 TNFSF15 TOX3 TP53 TPD52L1 TRGC1 TRIB1 TRIB3 TRIM29 TRIM49D1 TRIM49D2 TRIP13 TRPM8 TSC22D3 TWNK UAP1 UCK2 UGT2B17 UHRF1 XBP1 XPOT YARS1 ZBTB16 ZNF367
